# CPC006 HA1E 24H-np-001236-40.0

Organism: Homo sapiens
Source: Enrichr library LINCS L1000 Chem Pert
Set type: genes differentially expressed after treatment with a drug or compound
Resource: https://clue.io/

Up-regulated or higher (110):
- CEP76 (centrosomal protein 76)
- IDH3A (isocitrate dehydrogenase (NAD(+)) 3 catalytic subunit alpha)
- KCNK7 (potassium two pore domain channel subfamily K member 7)
- KCNQ2 (potassium voltage-gated channel subfamily Q member 2)
- NRTN (neurturin)
- GAPVD1 (GTPase activating protein and VPS9 domains 1)
- ALPG (alkaline phosphatase, germ cell)
- NSUN5 (NOP2/Sun RNA methyltransferase 5)
- HSPB6 (heat shock protein family B (small) member 6)
- RBCK1 (RANBP2-type and C3HC4-type zinc finger containing 1)
- TRIM13 (tripartite motif containing 13)
- LOC440792
- CA3 (carbonic anhydrase 3)
- KCNJ5 (potassium inwardly rectifying channel subfamily J member 5)
- EPS15 (epidermal growth factor receptor pathway substrate 15)
- UTP25 (UTP25 small subunit processome component)
- CD28 (CD28 molecule)
- PCNX1 (pecanex 1)
- ATP6V0E1 (ATPase H+ transporting V0 subunit e1)
- AARS1 (alanyl-tRNA synthetase 1)
- APOE (apolipoprotein E)
- IPPK (inositol-pentakisphosphate 2-kinase)
- DENND3 (DENN domain containing 3)
- SIGLEC7 (sialic acid binding Ig like lectin 7)
- EPHA3 (EPH receptor A3)
- FERMT2 (FERM domain containing kindlin 2)
- CAMSAP2 (calmodulin regulated spectrin associated protein family member 2)
- KLHL9 (kelch like family member 9)
- FBXL6 (F-box and leucine rich repeat protein 6)
- P2RY14 (purinergic receptor P2Y14)
- RPAIN (RPA interacting protein)
- TAOK1 (TAO kinase 1)
- HDGFL3 (HDGF like 3)
- HMX1 (H6 family homeobox 1)
- ENPEP (glutamyl aminopeptidase)
- MARK1 (microtubule affinity regulating kinase 1)
- CRH (corticotropin releasing hormone)
- MRPS12 (mitochondrial ribosomal protein S12)
- GAL (galanin and GMAP prepropeptide)
- PRX (periaxin)
- TBC1D1 (TBC1 domain family member 1)
- C1QB (complement C1q B chain)
- GPATCH8 (G-patch domain containing 8)
- NAP1L1 (nucleosome assembly protein 1 like 1)
- DDB1 (damage specific DNA binding protein 1)
- HBB (hemoglobin subunit beta)
- MEAK7 (MTOR associated protein MEAK7)
- CNTFR (ciliary neurotrophic factor receptor)
- ANAPC5 (anaphase promoting complex subunit 5)
- LOC440434
- COL7A1 (collagen type VII alpha 1 chain)
- PLA2G2E (phospholipase A2 group IIE)
- KDM4A (lysine demethylase 4A)
- STK39 (serine/threonine kinase 39)
- LIMK1 (LIM domain kinase 1)
- HSPA13 (heat shock protein family A (Hsp70) member 13)
- WSB1 (WD repeat and SOCS box containing 1)
- ESM1 (endothelial cell specific molecule 1)
- GNAT1 (G protein subunit alpha transducin 1)
- COX7B (cytochrome c oxidase subunit 7B)
- GABPB1 (GA binding protein transcription factor subunit beta 1)
- TAX1BP1 (Tax1 binding protein 1)
- CLCNKB (chloride voltage-gated channel Kb)
- HERC5 (HECT and RLD domain containing E3 ubiquitin protein ligase 5)
- PLPBP (pyridoxal phosphate binding protein)
- PPIA (peptidylprolyl isomerase A)
- ACAD8 (acyl-CoA dehydrogenase family member 8)
- SYTL2 (synaptotagmin like 2)
- NR1H2 (nuclear receptor subfamily 1 group H member 2)
- PRPH (peripherin)
- TCF12 (transcription factor 12)
- IFNAR1 (interferon alpha and beta receptor subunit 1)
- CCNA2 (cyclin A2)
- GRM4 (glutamate metabotropic receptor 4)
- CDK10 (cyclin dependent kinase 10)
- TAF6 (TATA-box binding protein associated factor 6)
- ALOX5AP (arachidonate 5-lipoxygenase activating protein)
- DST (dystonin)
- PDE3B (phosphodiesterase 3B)
- ADAP1 (ArfGAP with dual PH domains 1)
- FZD9 (frizzled class receptor 9)
- SYNRG (synergin gamma)
- NR3C1 (nuclear receptor subfamily 3 group C member 1)
- LSM14A (LSM14A mRNA processing body assembly factor)
- GLRA3 (glycine receptor alpha 3)
- NPAS1 (neuronal PAS domain protein 1)
- GET1 (guided entry of tail-anchored proteins factor 1)
- MARS1 (methionyl-tRNA synthetase 1)
- IGHM (immunoglobulin heavy constant mu)
- RABEPK (Rab9 effector protein with kelch motifs)
- ALG12 (ALG12 alpha-1,6-mannosyltransferase)
- ATF2 (activating transcription factor 2)
- COX7A2 (cytochrome c oxidase subunit 7A2)
- KAT8 (lysine acetyltransferase 8)
- NRSN2 (neurensin 2)
- CROCCP3 (CROCC pseudogene 3)
- KRT4 (keratin 4)
- CHIC2 (cysteine rich hydrophobic domain 2)
- ARHGAP33 (Rho GTPase activating protein 33)
- ST6GALNAC2 (ST6 N-acetylgalactosaminide alpha-2,6-sialyltransferase 2)
- KAZN (kazrin, periplakin interacting protein)
- NSUN5P1 (NSUN5 pseudogene 1)
- SUSD4 (sushi domain containing 4)
- ABI2 (abl interactor 2)
- CDH3 (cadherin 3)
- WFDC8 (WAP four-disulfide core domain 8)
- NPAS2 (neuronal PAS domain protein 2)
- P2RY2 (purinergic receptor P2Y2)
- CAPN10 (calpain 10)
- RTCB (RNA 2',3'-cyclic phosphate and 5'-OH ligase)

Down-regulated or lower (143):
- ADCY2 (adenylate cyclase 2)
- FGF2 (fibroblast growth factor 2)
- KCTD5 (potassium channel tetramerization domain containing 5)
- COBLL1 (cordon-bleu WH2 repeat protein like 1)
- GAS7 (growth arrest specific 7)
- BIRC7 (baculoviral IAP repeat containing 7)
- CTBS (chitobiase)
- PTPN1 (protein tyrosine phosphatase non-receptor type 1)
- DKK3 (dickkopf Wnt signaling pathway inhibitor 3)
- XBP1 (X-box binding protein 1)
- BTD (biotinidase)
- CCL5 (C-C motif chemokine ligand 5)
- NTRK2 (neurotrophic receptor tyrosine kinase 2)
- BAP1 (BRCA1 associated deubiquitinase 1)
- POP4 (POP4 ribonuclease P/MRP subunit)
- EXT2 (exostosin glycosyltransferase 2)
- HCG4 (HLA complex group 4)
- PIGB (phosphatidylinositol glycan anchor biosynthesis class B)
- APC2 (APC regulator of Wnt signaling pathway 2)
- NALF2 (NALCN channel auxiliary factor 2)
- CNIH1 (cornichon family member 1)
- MAPK13 (mitogen-activated protein kinase 13)
- L1TD1 (LINE1 type transposase domain containing 1)
- DSCC1 (DNA replication and sister chromatid cohesion 1)
- ADRB2 (adrenoceptor beta 2)
- SBSPON (somatomedin B and thrombospondin type 1 domain containing)
- CLUL1 (clusterin like 1)
- BTC (betacellulin)
- EIF4E2 (eukaryotic translation initiation factor 4E family member 2)
- BGN (biglycan)
- BCLAF1 (BCL2 associated transcription factor 1)
- RPN1 (ribophorin I)
- CDKN2D (cyclin dependent kinase inhibitor 2D)
- BCR (BCR activator of RhoGEF and GTPase)
- AGPAT4 (1-acylglycerol-3-phosphate O-acyltransferase 4)
- HMGCS1 (3-hydroxy-3-methylglutaryl-CoA synthase 1)
- QTMAN (queuosine-tRNA mannosyltransferase)
- ESS2 (ess-2 spliceosome associated protein)
- DRAM1 (DNA damage regulated autophagy modulator 1)
- FAM13A (family with sequence similarity 13 member A)
- HLA-B (major histocompatibility complex, class I, B)
- CST8 (cystatin 8)
- FLNB (filamin B)
- AASS (aminoadipate-semialdehyde synthase)
- ANKRD36BP2 (ankyrin repeat domain 36B pseudogene 2)
- ATP2C1 (ATPase secretory pathway Ca2+ transporting 1)
- DTNA (dystrobrevin alpha)
- LDAH (lipid droplet associated hydrolase)
- APPBP2 (amyloid beta precursor protein binding protein 2)
- CMPK1 (cytidine/uridine monophosphate kinase 1)
- ARHGEF2 (Rho/Rac guanine nucleotide exchange factor 2)
- URI1 (URI1 prefoldin like chaperone)
- YJU2 (YJU2 splicing factor homolog)
- SLC5A6 (solute carrier family 5 member 6)
- CEACAM21 (CEA cell adhesion molecule 21)
- ST3GAL5 (ST3 beta-galactoside alpha-2,3-sialyltransferase 5)
- KLHL21 (kelch like family member 21)
- FCMR (Fc mu receptor)
- ADCK2 (aarF domain containing kinase 2)
- TNIP1 (TNFAIP3 interacting protein 1)
- SLC1A4 (solute carrier family 1 member 4)
- CCNF (cyclin F)
- AJAP1 (adherens junctions associated protein 1)
- C14orf93 (chromosome 14 open reading frame 93)
- INSIG1 (insulin induced gene 1)
- CHRNA4 (cholinergic receptor nicotinic alpha 4 subunit)
- REX1BD (required for excision 1-B domain containing)
- BTN2A2 (butyrophilin subfamily 2 member A2)
- LPGAT1 (lysophosphatidylglycerol acyltransferase 1)
- C11orf71 (chromosome 11 open reading frame 71)
- CDC42EP2 (CDC42 effector protein 2)
- CCDC59 (coiled-coil domain containing 59)
- RAI14 (retinoic acid induced 14)
- LCK (LCK proto-oncogene, Src family tyrosine kinase)
- TIMELESS (timeless circadian regulator)
- FADS3 (fatty acid desaturase 3)
- HROB (homologous recombination factor with OB-fold)
- FBXO9 (F-box protein 9)
- CBS (cystathionine beta-synthase)
- ARPC4 (actin related protein 2/3 complex subunit 4)
- PAICS (phosphoribosylaminoimidazole carboxylase and phosphoribosylaminoimidazolesuccinocarboxamide synthase)
- AKR1C1 (aldo-keto reductase family 1 member C1)
- FNDC4 (fibronectin type III domain containing 4)
- BZW1 (basic leucine zipper and W2 domains 1)
- SMNDC1 (survival motor neuron domain containing 1)
- CAV1 (caveolin 1)
- DPY19L2P2 (DPY19L2 pseudogene 2)
- HLA-DMA (major histocompatibility complex, class II, DM alpha)
- TMEM97 (transmembrane protein 97)
- ATXN2L (ataxin 2 like)
- CILP (cartilage intermediate layer protein)
- EHMT1 (euchromatic histone lysine methyltransferase 1)
- CPD (carboxypeptidase D)
- G3BP2 (G3BP stress granule assembly factor 2)
- CHI3L2 (chitinase 3 like 2)
- ESRRA (estrogen related receptor alpha)
- FOXO1 (forkhead box O1)
- AP3D1 (adaptor related protein complex 3 subunit delta 1)
- UBE3C (ubiquitin protein ligase E3C)
- GRN (granulin precursor)
- GFRA2 (GDNF family receptor alpha 2)
- CHD7 (chromodomain helicase DNA binding protein 7)
- RGS2 (regulator of G protein signaling 2)
- BLZF1 (basic leucine zipper nuclear factor 1)
- ACSBG1 (acyl-CoA synthetase bubblegum family member 1)
- HADHA (hydroxyacyl-CoA dehydrogenase trifunctional multienzyme complex subunit alpha)
- ACAT2 (acetyl-CoA acetyltransferase 2)
- TMEM109 (transmembrane protein 109)
- PRCP (prolylcarboxypeptidase)
- ANXA11 (annexin A11)
- EIF2S2 (eukaryotic translation initiation factor 2 subunit beta)
- CPNE3 (copine 3)
- ZMIZ1 (zinc finger MIZ-type containing 1)
- FNBP1 (formin binding protein 1)
- C2 (complement C2)
- CADM3 (cell adhesion molecule 3)
- ELAVL4 (ELAV like RNA binding protein 4)
- AKT1 (AKT serine/threonine kinase 1)
- COA3 (cytochrome c oxidase assembly factor 3)
- GADD45B (growth arrest and DNA damage inducible beta)
- ASPH (aspartate beta-hydroxylase)
- NKAPD1 (NKAP domain containing 1)
- UBE3B (ubiquitin protein ligase E3B)
- DENND6B (DENN domain containing 6B)
- ARF1 (ARF GTPase 1)
- CCL18 (C-C motif chemokine ligand 18)
- CYP2A6 (cytochrome P450 family 2 subfamily A member 6)
- TRAPPC14 (trafficking protein particle complex subunit 14)
- CHI3L1 (chitinase 3 like 1)
- APOOL (apolipoprotein O like)
- CHST3 (carbohydrate sulfotransferase 3)
- CTNND1 (catenin delta 1)
- NFATC4 (nuclear factor of activated T cells 4)
- ABHD2 (abhydrolase domain containing 2, acylglycerol lipase)
- DPP6 (dipeptidyl peptidase like 6)
- ARID5B (AT-rich interaction domain 5B)
- ABCG1 (ATP binding cassette subfamily G member 1)
- CD6 (CD6 molecule)
- APC (APC regulator of Wnt signaling pathway)
- CFLAR (CASP8 and FADD like apoptosis regulator)
- HGF (hepatocyte growth factor)
- HFE (homeostatic iron regulator)
- EIF3M (eukaryotic translation initiation factor 3 subunit M)
